Gene list: CRABP1
Organism: Homo sapiens
Source: Harmonizome dataset CM4AI KOLF21J CRISPRi Gene Perturbation Atlas
Set type: gene perturbation
Association: gene-gene perturbation associations by differential expression of gene A following perturbation of gene B
Measurement: gene expression by RNA-seq
cellular retinoic acid binding protein 1. This gene encodes a specific binding protein for a vitamin A family member and is thought to play an important role in retinoic acid-mediated differentiation and proliferation processes. It is structurally similar to the cellular retinol-binding proteins, but binds only retinoic acid at specific sites within the nucleus, which may contribute to vitamin A-directed differentiation in epithelial tissue. [provided by RefSeq, Jul 2008] (NCBI Entrez Gene Database, 1381)

Increased expression (238):
TECRL, SMPD3, ACTA1, IRAG2, MOS, OXER1, PTP4A1, GABRR3, CLDN14, FMO1, LRRN4CL, NAPSA, SPMIP10, CACNG2, LOC114841035, CST11, DTNB, CXCL2, SPDEF, USH1G, NOTUM, RIT2, RSPO3, GDNF, AFM,
OR1A1, FOLR1, C1QL3, COLEC10, ADGRE1, CYP2E1, NANOS2, BTK, C11orf87, ZWILCH, VSX1, PRDM13, RASSF6, SLC39A12, ASGR2, TMC2, GRP, HMX3, ATOH8, IL2RB, TRPV6, BNC1, SPACA5, KCNE1, PRSS36,
C8orf74, GNG13, LRRC61, AIPL1, SIX6, SIX2, GBP4, OR10H3, ST6GALNAC2, LTB4R2, FOXC2, HSPA6, DSTN, ABCA8, SELE, CIAO3, DRC5, WASH8P, GSG1L2, AKR1C8, TERB1, DUSP29, CCDC187, MSANTD5, GATA4,
GATA6, ANXA13, OLAH, GOLGA6L4, TUBA3E, PCDHB10, DPF3, TAS2R5, GJA4, MEOX1, CATSPER3, HNF1B, ROPN1, SASH3, GJD4, NPFF, SLC12A3, MIP, OVOL3, TMEM276-ZFTRAF1, NIM1K, SUN3, FBXL22, FAM135B, C5AR2,
CHIT1, BCL2A1, CARD6, C7orf33, DLX1, CTSW, IZUMO1R, GPBAR1, SLC22A24, LPAR5, ISL2, FNDC9, LCNL1, HCRT, HHATL, CRYBB2, CPA5, TRIM55, POU2AF1, TTC9B, RASGRP3, FZD1, ISLR, LRRC74A, LYPD5,
EVI2A, MMP10, OR52I2, NLRP5, GOLGA8K, SLC25A21, GOLGA8R, IRX1, PRG2, PCDHGA11, CCDC87, PHACTR3, DRC1, CNGB1, ADCY10, MGP, TGM1, DUOXA1, TGM6, APOH, POU4F1, GALNT15, MATN1, CCDC196, KRABD3,
GLRA3, KRT18, DCDC2C, CD151, SEC23IP, UCHL3, LIPT2-AS1, TEX15, CD320, ZNF571, BHMT, RPS8, CLSPN, EBF4, GJB5, STAG3, CAMKMT, C1RL, DHFR2, TRPV4, TRPC6, NOD1, STARD7, COA8, PRB2,
USP18, PLEKHG7, GPS2, ATP11C, NRDE2, GGCX, KIF1C-AS1, CCM2, NELFB, ACADSB, KCNH6, ATP5ME, NT5C3B, PALB2, ZBTB7C, UCP3, CAPG, ZNF34, C20orf204, TNFRSF19, RPUSD3, SEZ6, TSEN2, CGGBP1, AGA,
RARS2, IRF6, FANK1, OXLD1, ATP6AP1, BOLL, OR2A7, C1orf146, MSC, NOTO, RWDD2A, PGM1, CXCL6, NECAB1, SKIDA1, IMPDH1, KMT2B, SIRT6, TMA16, NQO1, LSM2, HERC6, SEPTIN8, SLC19A3, HTR1F,
PREB, POC1A, SAE1, MAGOH, AMMECR1L, GRAMD1B, CEMIP, RNF169, RNF207, KCNH2, DPPA5, MANEAL, CAMK1G

Decreased expression (112):
CRABP1, THAP10, WDR31, HTR2B, C7orf78, CDH18, PEBP4, AQP3, BHLHE40, SFRP5, PCDHA11, MOK, IFFO2, WDR75, EYA3, SYNJ1, ZNF296, ALX1, PNMA3, ADGRD2, CREB1, DDIT4L, OXT, PNLDC1, PADI1,
SOX30, PLEKHD1, KIF12, SERF1A, FNDC7, PSD2, TRA2B, TRPV2, PRICKLE4, IZUMO1, PDE6A, MUC6, CCDC38, RRAD, MOG, HSPB2, ITGAM, MAPK8IP2, ERFE, CYP2J2, GRK7, ERVV-2, GABRB1, GRAMD1C, MFNG,
CPE, ZNF221, RARB, SLC41A2, SYT2, DHRS4L2, SLC7A6OS, CLN5, RPP38, DFFA, MRPL30, GRAMD2B, PPP1R3D, MAP1A, CELA2B, PCMTD2, ZCCHC4, COPS6, PRRC1, ARRB2, ARHGEF35, ZFYVE9, MROH7, RARG, EARS2,
SNX17, NATD1, RIT1, SIPA1L1, ADAM33, SLC24A3, MED13L, CRYZL1, ICAM1, PIGN, MT1E, DNTTIP2, ZNF284, PLEKHA4, PCDHA9, SLFN13, CCHCR1, ZNF653, THADA, STXBP5L, PTPRJ, ZNF311, OLFML2B, CRAT, INHBE,
RNF220, ZKSCAN7, CCNYL1, DYNC1H1, SCG3, ZNF227, PPP6R1, SLC71A1, NCKAP5, SLC2A11, CD40, CLN6
